CPC019 MCF7 6H-BRD-K60067222-10.0
Homo sapiens, Enrichr library LINCS L1000 Chem Pert

Set type: genes differentially expressed after treatment with a drug or compound
Resource: https://clue.io/

Up-regulated or higher (94):
ACADL, ACHE, ADAR, ADCK2, ADD3, ADH5, AGL, AGRN, AHNAK, AKAP13, AKTIP, ALDH3B1, ALDH7A1, ALPG, ANGPT2, ANXA2P2, AP1S2, APAF1, AQP1, ARHGAP19, ARHGAP22, ARPC4, ATP13A3, AURKA, BABAM2,
BAZ1B, BBS4, BLOC1S1, CA12, CAPRIN1, CARMIL1, CBLB, CCDC144A, CCDC186, CCL5, CCNF, CD44, CHMP4A, CLEC16A, COPZ2, COQ8A, CTTN, DBH, DICER1, DKK3, DLEC1, DRD1, FAM50A, FUBP1, FUT9,
GAPDH, GAR1, GDPD5, GNL3L, GPI, GPRASP3, GYG2, GYS1, HDGFL3, HESX1, IFNA2, IGF1R, IGHM, IMPG1, IQGAP1, ITSN1, KDM4C, KLF3-AS1, KRIT1, LHX1, MFNG, MTMR7, NAV2, NPRL3, NUS1P3,
OAS1, PACRG, PACSIN3, PLS1, PPP1R14B, PRAMEF11, PRKCI, PRPF4, PRR16, PSMD10, PTK2B, QTGAL, RASGRP3, RECK, RELB, SYNE2, TAF7L, TATDN2, TM4SF1

Down-regulated or lower (43):
- ATF7IP (activating transcription factor 7 interacting protein)
- ZNF783 (zinc finger protein 783)
- INHBE (inhibin subunit beta E)
- DOCK6 (dedicator of cytokinesis 6)
- CSNK1A1 (casein kinase 1 alpha 1)
- ARFIP1 (ARF interacting protein 1)
- ZNHIT6 (zinc finger HIT-type containing 6)
- LIMCH1 (LIM and calponin homology domains 1)
- ENPP1 (ectonucleotide pyrophosphatase/phosphodiesterase 1)
- LPGAT1 (lysophosphatidylglycerol acyltransferase 1)
- CLDN3 (claudin 3)
- STUM (stum, mechanosensory transduction mediator homolog)
- CPA2 (carboxypeptidase A2)
- IL21R (interleukin 21 receptor)
- APMAP (adipocyte plasma membrane associated protein)
- EPHA7 (EPH receptor A7)
- CDC14B (cell division cycle 14B)
- EPS8L1 (EPS8 signaling adaptor L1)
- PAXBP1 (PAX3 and PAX7 binding protein 1)
- ZNHIT2 (zinc finger HIT-type containing 2)
- ZNF79 (zinc finger protein 79)
- LPAL2 (lipoprotein(a) like 2 (pseudogene))
- TMEM230 (transmembrane protein 230)
- LMO4 (LIM domain only 4)
- NOSIP (nitric oxide synthase interacting protein)
- ATP2B2 (ATPase plasma membrane Ca2+ transporting 2)
- COX7C (cytochrome c oxidase subunit 7C)
- ARSD (arylsulfatase D)
- ZNF287 (zinc finger protein 287)
- GOLGB1 (golgin B1)
- HLA-DRA (major histocompatibility complex, class II, DR alpha)
- CACNG4 (calcium voltage-gated channel auxiliary subunit gamma 4)
- ZNF787 (zinc finger protein 787)
- ADCY2 (adenylate cyclase 2)
- ZNHIT3 (zinc finger HIT-type containing 3)
- IDE (insulin degrading enzyme)
- ERBIN (erbb2 interacting protein)
- UTP25 (UTP25 small subunit processome component)
- ARID1A (AT-rich interaction domain 1A)
- CDV3 (CDV3 homolog)
- RENBP (renin binding protein)
- ITGA2B (integrin subunit alpha 2b)
- VIPAS39 (VPS33B interacting protein, apical-basolateral polarity regulator, spe-39 homolog)
